Gene list: CPC014 HEPG2 6H-t5212475-10.0
Species: Homo sapiens
Database: Enrichr library LINCS L1000 Chem Pert
Set type: genes differentially expressed after treatment with a drug or compound
Resource: https://clue.io/

Up-regulated or higher (85):
PTK2B, CDC14A, HSPG2, COMMD8, CYLD, CRK, NAV2, MELK, HUS1, POU4F2, NPAS1, DDB1, TAX1BP1, RAB14, INVS, ISYNA1, COX7B, NPR1, HACL2, PPIA, ABR, LAMP2, RNF34, PSG3, SYTL2,
NCR1, KDM3A, SDHB, CASP1, DDX31, MARS1, LOXL1, MTHFD2, LMX1B, ITGB8, SULT1E1, ULK2, OGT, LOC145678, ARID4B, INTS9, TBC1D1, HNRNPA3, SIGLEC8, KIF18B, FBXO11, ITCH, ARHGAP19, AFF1, KDM4A,
CLIP1, ZNF407, LAMA1, COCH, PRR14, LOXL2, TANC2, ZWILCH, FOXC2, NPTN, ABHD4, SLC29A1, IQCC, GZMK, TM2D3, CYP2R1, PRLR, NR3C1, C5, KRT4, DTL, POLR2I, RTN3, SMC3, NQO2,
DICER1, PPP6R1, ITGB5, JUN, BRD3OS, CMAS, COX7A2, ANK1, CCDC30, NVL

Down-regulated or lower (73):
- ABHD2 (abhydrolase domain containing 2, acylglycerol lipase)
- ADAMTS2 (ADAM metallopeptidase with thrombospondin type 1 motif 2)
- ADAR (adenosine deaminase RNA specific)
- ADGRB3 (adhesion G protein-coupled receptor B3)
- ADRB3 (adrenoceptor beta 3)
- AKT3 (AKT serine/threonine kinase 3)
- ALDH3B1 (aldehyde dehydrogenase 3 family member B1)
- ARHGAP25 (Rho GTPase activating protein 25)
- ARL3 (ARF like GTPase 3)
- ARMH3 (armadillo like helical domain containing 3)
- ARRB2 (arrestin beta 2)
- ASCL1 (achaete-scute family bHLH transcription factor 1)
- ASS1 (argininosuccinate synthase 1)
- ATP6V1D (ATPase H+ transporting V1 subunit D)
- ATXN7L1 (ataxin 7 like 1)
- B3GNT3 (UDP-GlcNAc:betaGal beta-1,3-N-acetylglucosaminyltransferase 3)
- BABAM2 (BRISC and BRCA1 A complex member 2)
- BTBD7 (BTB domain containing 7)
- BTC (betacellulin)
- C2 (complement C2)
- C6orf62 (chromosome 6 open reading frame 62)
- CACNB1 (calcium voltage-gated channel auxiliary subunit beta 1)
- CAPRIN2 (caprin family member 2)
- CARMIL1 (capping protein regulator and myosin 1 linker 1)
- CCL18 (C-C motif chemokine ligand 18)
- CCL5 (C-C motif chemokine ligand 5)
- CD163 (CD163 molecule)
- CDC73 (cell division cycle 73)
- CGREF1 (cell growth regulator with EF-hand domain 1)
- CHI3L1 (chitinase 3 like 1)
- CHL1 (cell adhesion molecule L1 like)
- COPE (coat protein complex I subunit epsilon)
- CRB1 (crumbs cell polarity complex component 1)
- CYP1A1 (cytochrome P450 family 1 subfamily A member 1)
- DAG1 (dystroglycan 1)
- DDX3X (DEAD-box helicase 3 X-linked)
- DENR (density regulated re-initiation and release factor)
- EHMT1 (euchromatic histone lysine methyltransferase 1)
- EIF4E2 (eukaryotic translation initiation factor 4E family member 2)
- EMC9 (ER membrane protein complex subunit 9)
- EMX1 (empty spiracles homeobox 1)
- ESS2 (ess-2 spliceosome associated protein)
- EVA1B (eva-1 homolog B)
- FBXO9 (F-box protein 9)
- FEV (FEV transcription factor, ETS family member)
- FKBP4 (FKBP prolyl isomerase 4)
- FPGT (fucose-1-phosphate guanylyltransferase)
- GABRA4 (gamma-aminobutyric acid type A receptor subunit alpha4)
- GABRR2 (gamma-aminobutyric acid type A receptor subunit rho2)
- GATA3 (GATA binding protein 3)
- GMIP (GEM interacting protein)
- GNG5 (G protein subunit gamma 5)
- GP2 (glycoprotein 2)
- GRIN2C (glutamate ionotropic receptor NMDA type subunit 2C)
- GTF2E2 (general transcription factor IIE subunit 2)
- HAND2 (heart and neural crest derivatives expressed 2)
- HCG4B (HLA complex group 4B)
- HDAC6 (histone deacetylase 6)
- HLA-DMA (major histocompatibility complex, class II, DM alpha)
- ICAM3 (intercellular adhesion molecule 3)
- IGFBP1 (insulin like growth factor binding protein 1)
- INPP1 (inositol polyphosphate-1-phosphatase)
- LBR (lamin B receptor)
- MAPKAPK5 (MAPK activated protein kinase 5)
- NCK2 (NCK adaptor protein 2)
- NMT1 (N-myristoyltransferase 1)
- PLOD3 (procollagen-lysine,2-oxoglutarate 5-dioxygenase 3)
- RNH1 (ribonuclease/angiogenin inhibitor 1)
- RPS6 (ribosomal protein S6)
- RXYLT1 (ribitol xylosyltransferase 1)
- SKIC2 (SKI2 subunit of superkiller complex)
- TMCO1 (transmembrane and coiled-coil domains 1)
- YJU2 (YJU2 splicing factor homolog)
